# IKBKB TRANSIENT EXPRESSION OF CONSTITUTIVELY ACTIVE IKKICIRCSUP2E HUMAN GSE20115 SAMPLE 2442

Organism: Homo sapiens
Source: KEA3, kinase perturbations GEO library
Content: genes that change after a single kinase is perturbed (GEO study)

Genes (118):
ADRB2, ALDH3A2, ALKAL2, ANG, ASAP2, BNIP3, BOLA3-DT, C12orf57, CCM2L, CD248, CD9, CD93, CERK, CLEC11A, CORO2B, CRYBB1, DCANP1, DHRS13, DNAAF3, DOC2A, EFNA4, ENG, EPHA7, ETHE1, FAR2P1,
FGFBP2, FLT3, GCHFR, GNAI1, GPR65, H1-0, H2AC16, HMX2, HOGA1, ID3, IFNB1, IGDCC4, IGFBP2, IMPA2, INSC, KCNJ5-AS1, KHDC3L, KHDRBS3, KIF15, KIF26A, KRT33B, LAIR2, LGR5, LGR6, LINC01096,
LINC01214, LOC100129069, LOC100130357, LOC100289026, LOC100505801, LOC100506797, LOC100996286, LOC101928865, LOC441179, LOC729680, LRRC34, MEX3B, MIR210HG, MIR600HG, MN1, MRC1, NCR3LG1, NIPSNAP3B, NOG, OLIG1, PALD1, PANTR1, PCAT18, PCDH12, PFKFB4,
PGM1, PLS1, PPFIA4, PRDM7, PREX1, PROM1, PROS1, PRR7, RAP1GAP2, RASD1, RASSF10, RASSF5, REEP6, RFLNB, RGMB, RNASE4, S100A13, S100A4, SATB1, SCG5, SH3RF3, SHANK3, SIGLEC15, SLC16A10, SLC16A2,
SLC27A4, SLITRK5, SMIM24, SOX11, STAT4, SV2A, TBC1D10C, TERT, THEM6, TIFAB, TMEM52, TNNT1, TREX2, TSPOAP1, TTC16, UBQLN3, ZFP2, ZNF114
